# ARFGEF1

Organism: Homo sapiens
Source: CM4AI KOLF21J CRISPRi Gene Perturbation Atlas, Harmonizome

Up-regulated genes (247):
SGMS2 TMEM212 SLC6A17 CD96 SHISA7 AP5M1 C4orf17 TMEM150B H2BC21 SAMD8 R3HCC1 DAPL1 PLA2G12A NIPAL4 MPZ PRSS21 ORM2 MYF5 FBXO11 DNPEP TIGD3 CLEC4D SYT15B EBF2 OXCT2
STING1 TBC1D28 OR1B1 TMA7B INHBC CLEC4G CPLX3 GPR75 IFIT2 KCNF1 OR2AG2 ALPG UBASH3B DRC5 CLEC14A ADAMTSL5 SLC26A7 TLE6 SH3BP5L SLC22A1 SPAG16 ZNF257 MOS DNAAF19 S100B
DEPP1 SOST ARL14EPL REELD1 SLC10A6 MMP28 RNF39 OTOP2 RHPN1 ZNF296 ARMCX6 PTPN20 SCUBE1 MALSU1 FGR GGN GPR141 LAMP1 ARSH HECTD3 ARHGAP27 RIT1 TMEM225B LRRC26 PDZD9
C8orf48 C12orf42 OVOL3 CSDC2 HBZ TMEM255A AVPR1B AP1S3 PLCD4 MEPE VXN NALCN FAM216A HSPB2 SMIM43 CYB5A PRSS22 UQCC4 NDRG1 IL37 KIAA1755 LY96 CATSPERH TAF7L KDELR2
HBEGF OR51I2 CLIP4 OR14A16 PROB1 FGF18 BHLHA9 TBX6 CREG2 ALDH9A1 C17orf113 SRL ZGLP1 TGFB1I1 PBOV1 TAS2R3 ASCL3 KRT222 BBS4 PAGE2B CYP27B1 NPFF CACNG1 LOC124904542 CARHSP1
SPHK1 OR5BS1 KL P2RX3 PLEKHN1 GREP1 ACOT1 TNIP3 IL2RG TBC1D1 MOB3A KMT2E IFIH1 POF1B MGAT5B ZFP41 HRG RTL1 SERPINA3 FSHR VSIG1 TEX48 PEAK3 IL1RAPL2 MYL10
PGBDF FOXA2 PPP1CA HRH1 TTC16 NLRP14 VTCN1 DHRS2 HTRA1 DNAJC5G CLBA1 SMIM17 MAN2A2 CD79B ELFN2 BEST3 PLA2G12B PRDM1 HAVCR1 PRSS54 DUSP26 PLCXD1 RNF222 ZFP82 BTC
RBM20 DCLK3 FCN3 SLC37A2 SUPT4H1 HGD CLIC5 C11orf16 MLNR FBXO47 PRSS41 OR2A42 ITGA1 F5 BAZ2B SMIM31 ERFL CRYL1 CRX SEPTIN7 C2CD4B CIROP CYTH1 H4C1 F2
ASTL HSD17B1 CYTH4 PCK2 ENTREP3 SLC7A9 RRH SEPHS2 SLC22A4 TNFRSF13B ELL3 NRXN2 TMPRSS11D HIGD1C ZSCAN22 SPHKAP CCDC13 ATP1A4 LMO1 TMEM176A ETV2 MKX SSTR3 TMIGD3 CFAP97D1
TSPAN8 KCNG2 CARMIL3 SAP25 HPX CIMIP4 CEP295NL TEX35 UNC5CL TKFC IFNE IL5 TRAF3IP3 MISP NOTUM TTBK1 ECM1 LPO DRC3 HLA-C SP6 ZNF707
